# XIAP

Organism: Homo sapiens
Source: Harmonizome dataset CM4AI KOLF21J CRISPRi Gene Perturbation Atlas
Set type: gene perturbation
Association: gene-gene perturbation associations by differential expression of gene A following perturbation of gene B
Measurement: gene expression by RNA-seq

X-linked inhibitor of apoptosis, E3 ubiquitin protein ligase. This gene encodes a protein that belongs to a family of apoptotic suppressor proteins. Members of this family share a conserved motif termed, baculovirus IAP repeat, which is necessary for their anti-apoptotic function. This protein functions through binding to tumor necrosis factor receptor-associated factors TRAF1 and TRAF2 and inhibits apoptosis induced by menadione, a potent inducer of free radicals, and interleukin 1-beta converting enzyme. This protein also inhibits at least two members of the caspase family of cell-death proteases, caspase-3 and caspase-7. Mutations in this gene are the cause of X-linked lymphoproliferative syndrome. Alternate splicing results in multiple transcript variants. Pseudogenes of this gene are found on chromosomes 2 and 11.[provided by RefSeq, Feb 2011] (NCBI Entrez Gene Database, 331)

Increased expression (257):
RXFP4, PDE7B, LYVE1, SSMEM1, COL8A1, NFAM1, SSTR5, TAS2R1, TNFSF13, ADAD2, TAL2, LRRC52, OSR2, SLC25A41, KNG1, SERPINA11, HEATR9, OR52A5, IL22RA1, NANOS3, TMEM176A, TNFRSF6B, ZBTB42, CLEC19A, MYOM3,
ADGB, HES2, SPAG6, FGF8, RNASE3, NLRP6, FOXG1, SHISA3, TAS2R43, TGM4, TEX38, NMUR1, LVRN, TPPP, BIRC7, NOTUM, CACNG1, C1orf146, PSCA, CRYGA, PRDM13, PTGS1, GRAP, OR2B11, C10orf90,
SPATA31G1, IRAG2, PCDHGA9, OTOR, PROX2, CYLC1, MIOX, RAB36, ZNF705D, TINAG, GDF9, CFAP65, GK3, CHCT1, SPMIP10, OR14L1, ANKRD42-DT, LOC124902436, H3C13, GREP1, H3C3, GSG1L2, TEX55, CBY2, VCX3A,
SASH3, PRB1, RAET1E, SLC22A10, CFHR3, TMPRSS11F, FAM90A26, SLFN11, SELPLG, SLC6A4, SLC6A2, ACOT4, PCDHA3, RHOXF2, CELA2A, CDK5R2, MIP, TPTE, TLR9, ZIC4, OR2AT4, MAL, VIT, DMP1, AKR7L,
THEM5, TPPP2, LCN2, ITGAX, ANKRD63, SPATA31E1, AQP7, MYADML2, BTNL3, RSPH10B2, EFCAB8, POF1B, LCT, RGS13, NMBR, AKR1B15, FNDC1, CCDC152, NACA2, LY6G6D, CCNI2, ITGB3, SPATA9, SPANXC, SYNGR4,
CYP26B1, PCDH12, DLX3, COX6A2, GABRR3, OR10Z1, PAGE4, SPATA3, HKDC1, F2RL2, SOSTDC1, TDRD10, BCL2L15, GPR149, C11orf42, PCDHGB5, TEX26, PRRX1, NUTM2G, POTEJ, SYT4, LMX1A, ZBED6, FGF16, DRC1,
LRRN4, TRPM5, GOLGA8K, PPP1R27, SMYD1, SYTL4, PLA2G2C, GCNT3, RIIAD1, ACSM4, TBPL2, PRAM1, CPO, IGSF10, CACNG2, RCC2, ICAM1, NDEL1, ALDH4A1, LRP1B, LOC124904542, KCNH4, NIBAN3, UGT1A8, DCLK3,
DGCR6, CACNA1I, DEFB134, GLRA3, DHCR24, SOBP, DIDO1, TMEM190, RNF168, UBA3, UNKL, IMPDH2, DMAC2, DCAF6, GRTP1, SPAG4, ELP6, GTPBP2, CRLF3, CTSD, NPB, PLD1, SPTBN5, OSBPL5, HDGF,
ZMYND12, ELOVL5, CSAG3, KLF2, MESP1, ATP6V1F, N4BP3, TAF13, RTCA, SF3B4, SLX9, UBTD2, ELL3, TMBIM6, AGAP4, MBIP, MYH3, SQLE, CCNY, TRA2A, MDH1B, METTL6, ZC3H18, SIVA1, PLEKHA7,
SET, TMC6, AGPAT5, USP42, ZBED4, RMND5A, PKNOX1, LAMTOR5, FOXO4, KLRG1, SLC25A26, PSMB8, LRRFIP1, SCRN1, NPAT, YME1L1, ADAM10, DNAJB4, ZMAT3, CASTOR2, POU5F1B, ZNF205, GGH, SVOPL, ZNF689,
UQCR11, ARMH4, LIN7A, YTHDC1, PECR, KDM4D, EIF1AD

Decreased expression (122):
- EPHA3 (EPH receptor A3)
- CCDC38 (coiled-coil domain containing 38)
- GIPC3 (GIPC PDZ domain containing family member 3)
- ST6GALNAC2 (ST6 N-acetylgalactosaminide alpha-2,6-sialyltransferase 2)
- LOC105378220
- TFPI (tissue factor pathway inhibitor)
- OAZ3 (ornithine decarboxylase antizyme 3)
- MIXL1 (Mix paired-like homeobox)
- TLR2 (toll like receptor 2)
- RHOB (ras homolog family member B)
- LPA (lipoprotein(a))
- CDC20B (cell division cycle 20B)
- ADPRH (ADP-ribosylarginine hydrolase)
- DIABLO (diablo IAP-binding mitochondrial protein)
- BEST2 (bestrophin 2)
- KCNE1 (potassium voltage-gated channel subfamily E regulatory subunit 1)
- TEKT5 (tektin 5)
- H2BW2 (H2B.W histone 2)
- ZNF835 (zinc finger protein 835)
- IGFL4 (IGF like family member 4)
- PCDHB9 (protocadherin beta 9)
- TAFA3 (TAFA chemokine like family member 3)
- RTL5 (retrotransposon Gag like 5)
- ABCC2 (ATP binding cassette subfamily C member 2)
- INCA1 (inhibitor of CDK, cyclin A1 interacting protein 1)
- LRRC3 (leucine rich repeat containing 3)
- ACSBG2 (acyl-CoA synthetase bubblegum family member 2)
- CRYAB (crystallin alpha B)
- GJA9 (gap junction protein alpha 9)
- CSMD3 (CUB and Sushi multiple domains 3)
- GABRA2 (gamma-aminobutyric acid type A receptor subunit alpha2)
- NOXRED1 (NADP dependent oxidoreductase domain containing 1)
- PTGES3L (prostaglandin E synthase 3 like)
- AGBL1 (AGBL carboxypeptidase 1)
- KANK1 (KN motif and ankyrin repeat domains 1)
- SLCO2A1 (solute carrier organic anion transporter family member 2A1)
- SMOC1 (SPARC related modular calcium binding 1)
- ARHGAP26 (Rho GTPase activating protein 26)
- ARHGAP35 (Rho GTPase activating protein 35)
- CLIC1 (CLIC family member 1)
- TAPBPL (TAP binding protein like)
- MGAM (maltase-glucoamylase)
- TMEM215 (transmembrane protein 215)
- SYBU (syntabulin)
- KCND3 (potassium voltage-gated channel subfamily D member 3)
- C3orf49 (chromosome 3 open reading frame 49)
- INSL3 (insulin like 3)
- FAM171B (family with sequence similarity 171 member B)
- TGFB2 (transforming growth factor beta 2)
- PLA2G7 (phospholipase A2 group VII)
- CHST1 (carbohydrate sulfotransferase 1)
- ADRA2B (adrenoceptor alpha 2B)
- CFAP43 (cilia and flagella associated protein 43)
- YARS2 (tyrosyl-tRNA synthetase 2)
- MMD (monocyte to macrophage differentiation associated)
- NME9 (NME/NM23 family member 9)
- NIT1 (nitrilase 1)
- AMPH (amphiphysin)
- NCAM2 (neural cell adhesion molecule 2)
- PCDH1 (protocadherin 1)
- BTBD9 (BTB domain containing 9)
- SLC25A51 (solute carrier family 25 member 51)
- SLIT3 (slit guidance ligand 3)
- MLLT6 (MLLT6, PHD finger containing)
- USP34 (ubiquitin specific peptidase 34)
- AK8 (adenylate kinase 8)
- ZNF75A (zinc finger protein 75A)
- SPEF2 (sperm flagellar and cilia associated 2)
- LYG2 (lysozyme g2)
- LTB4R (leukotriene B4 receptor)
- FLT4 (fms related receptor tyrosine kinase 4)
- RRBP1 (ribosome binding protein 1)
- PPTC7 (protein phosphatase targeting COQ7)
- MICAL3 (microtubule associated monooxygenase, calponin and LIM domain containing 3)
- TLR3 (toll like receptor 3)
- GABRQ (gamma-aminobutyric acid type A receptor subunit theta)
- FHL3 (four and a half LIM domains 3)
- DDX50 (DExD-box helicase 50)
- CCDC183 (coiled-coil domain containing 183)
- LMO2 (LIM domain only 2)
- CRTC1 (CREB regulated transcription coactivator 1)
- RAB18 (RAB18, member RAS oncogene family)
- OLIG1 (oligodendrocyte transcription factor 1)
- DPYSL5 (dihydropyrimidinase like 5)
- CD58 (CD58 molecule)
- CABP1 (calcium binding protein 1)
- CCDC68 (coiled-coil domain containing 68)
- GLYCTK (glycerate kinase)
- CCER2 (coiled-coil glutamate rich protein 2)
- HPD (4-hydroxyphenylpyruvate dioxygenase)
- ACVR1 (activin A receptor type 1)
- BCAR1 (BCAR1 scaffold protein, Cas family member)
- DEGS1 (delta 4-desaturase, sphingolipid 1)
- ATP2B1 (ATPase plasma membrane Ca2+ transporting 1)
- BAK1 (BCL2 antagonist/killer 1)
- TEF (TEF transcription factor, PAR bZIP family member)
- ZNF292 (zinc finger protein 292)
- ARHGAP29 (Rho GTPase activating protein 29)
- TSPAN13 (tetraspanin 13)
- NTAN1 (N-terminal asparagine amidase)
- CHRNA7 (cholinergic receptor nicotinic alpha 7 subunit)
- BECN1 (beclin 1)
- AFAP1L1 (actin filament associated protein 1 like 1)
- PGS1 (phosphatidylglycerophosphate synthase 1)
- SAPCD2 (suppressor APC domain containing 2)
- TERT (telomerase reverse transcriptase)
- ZCCHC24 (zinc finger CCHC-type containing 24)
- CLU (clusterin)
- PRLR (prolactin receptor)
- PPIC (peptidylprolyl isomerase C)
- ARMCX6 (armadillo repeat containing X-linked 6)
- ADAMTSL4 (ADAMTS like 4)
- NOL10 (nucleolar protein 10)
- SLC16A9 (solute carrier family 16 member 9)
- RGMB (repulsive guidance molecule BMP co-receptor b)
- TPO (thyroid peroxidase)
- SPAG1 (sperm associated antigen 1)
- CHD4 (chromodomain helicase DNA binding protein 4)
- LTBR (lymphotoxin beta receptor)
- CKS2 (CDC28 protein kinase regulatory subunit 2)
- ACAP2 (ArfGAP with coiled-coil, ankyrin repeat and PH domains 2)
- TXNDC11 (thioredoxin domain containing 11)
